Organism: Homo sapiens
Source: Harmonizome dataset Tahoe Therapeutics Tahoe 100M Perturbation Atlas
Set type: drug perturbation
Association: gene-drug perturbation associations by differential expression of gene following drug perturbation
Measurement: gene expression by RNA-seq

Increased expression (100):
LDHA MCL1 CXCL8 LAMA4 KRT18 ASPH SLTM THSD4 MT2A LAMC2 ENO1 GRAMD1B LMO7 CEMIP PHLDA1 HSP90AA1 ERRFI1 ITGB1 AREG MYOF LANCL2 SEMA3C RPL3 MYL12A SAMD4A
APLP2 BCAR3 PDLIM5 MSN SCEL SRRM2 ABL2 IMMP2L NHS AKAP12 ITGA2 PM20D1 STC1 MYH9 MAGEA4 HSPA8 NFKB1 PKM SMAD3 EXT1 TPM4 TPM3 PCBP2 NSUN6 VCL
LAMB3 BLZF1 EGR1 PLEC HSP90AB1 SHANK2 EZR AKAP13 CEACAM6 GAPDH HNRNPA2B1 ETS1 PHLDB2 EIF2AK2 BZW1 RPS3 FLNA MAP4K4 PITPNC1 DSCAM SMYD3 MPRIP APP RPS4X SRGAP1
CEACAM5 NR4A3 NR3C1 IGFBP3 ACTN1 MYO1E B2M NFKBIA BRD2 PLS3 DUSP5 PPP1R15A SRSF5 KRT7 PRDX1 CAV2 LPP FAT1 ABCC3 DIAPH1 CMIP ADAR HNRNPA1 CRIM1 DOCK1

Decreased expression (100):
HSPA5, TMEM165, HSP90B1, H1-0, PTGS2, LRP1B, CAMTA1, NAMPT, PTMA, BRWD1, SEC31A, SEMA4B, KMT2E, ZMYND8, NGLY1, RICTOR, NDRG1, TMTC2, RBPJ, AKR1C1, WASF2, FTH1, ANKRD10, SCD, BRWD3,
FHIP1A, KDM3A, FAM13A, WDR45B, ROBO1, KCMF1, ABLIM1, SEPTIN2, ZC3H11A, ARID2, TPT1, DNAJC3, UVRAG, SPAG9, TOP1, RAB1A, MARF1, KANSL1, KDM5B, ANKHD1, LRCH3, RNF145, RAP1B, BHLHE40, P4HA1,
SUCO, ASH1L, SEC24D, KMT2A, SMG1, SRP54, RPS24, USP34, OGA, BIRC6, CAMK2D, NDE1, HELZ, PDE8A, AGO2, TPD52, AHNAK, MARK3, PUM2, HOOK2, GBE1, CAPZA2, MXI1, VOPP1, MGAT4C,
KDM2A, ARFGEF2, GFPT1, PDIA3, PATJ, RPL34, ARHGAP5, TPTEP2-CSNK1E, SBF2, MDM2, NIPBL, ARL6IP1, USP9X, NCOA3, RIN2, FNIP1, NF1, PPP6R3, ATG7, TENT5A, AGR2, RNMT, ELF2, TRPM7, CTNNA1

Gene list: Artesunate_NCI-H1573
Artesunate perturbation in NCI-H1573 cell line (Tahoe Therapeutics)
